Organism: Homo sapiens
Source: Enrichr library LINCS L1000 Chem Pert
Set type: genes differentially expressed after treatment with a drug or compound
Resource: https://clue.io/

Up-regulated or higher (80):
HUS1, ADAMTS8, L1CAM, BATF, INVS, BEX4, KLHL27, PSMA7, HAUS5, IFT81, RPL39L, NAXD, CHRDL1, ALDOA, ART3, GNB5, HNRNPH2, BMP1, EMILIN1, NPAS1, AGO2, CASP6, CRISP3, AKAP9, SPACA9,
DMPK, CD6, DHRS12, KHDRBS1, PKP3, FAM53C, NXT1, PLA2G2E, PRDM5, TRIM13, IDUA, STK10, PTGES, SKIC2, IL17RC, DSG2, IPPK, KIAA0753, DIPK2B, CLEC1B, ALOX5AP, DNAJC9, RNF34, FN1, SGF29,
AKR1C1, IL12A, CLEC2B, COPB2, GUCY1B1, CDK2, ZNF287, ABCE1, ALDH9A1, PMM2, NTRK2, CACYBP, CCHCR1, CDV3, SPAG7, CRK, ERBB3, HADHA, PTK2B, HRH3, DDX23, MPC2, ERG28, DCAF6, MEST,
DCTN5, ASCC3, CLEC16A, MVB12B, APRT

Down-regulated or lower (82):
ABCA5, ABCA6, ACAD8, ADAM17, AKR1B1, AKT1, ALDH7A1, ALG12, AMIGO2, ANXA11, AP3D1, APBB2, APMAP, ARHGAP22, ARHGAP25, ARHGEF16, ASL, ASRGL1, ATG3, ATP2B3, ATP5MJ, BCL7A, BCLAF1, BCR, BLCAP,
C2, CA4, CACNB1, CD163, CDC14B, CDKN2D, CEP131, CHD3, CHD8, CHRNA4, CYP3A43, DDR1, EIF2B3, EIF3M, ELK4, ENPP1, FAM149B1, FAM234B, FGF5, FOSL1, GABRR2, GAPDH, GART, GLP2R, GPLD1,
GSTM1, HDAC6, HLA-DMA, HLA-DRA, HNRNPAB, IMPDH1, KLHL21, KRT12, LINC01565, MAPKAPK5, NPEPL1, NUP133, NUP188, PIGB, PLP1, PLSCR2, POP4, PSMB1, PTPN21, RAB11FIP2, REEP4, REX1BD, RPA1, RREB1, SH3BP5,
SLC29A1, SLC38A6, SLC5A6, SMNDC1, SPINK2, TCERG1, XBP1

Gene set: CPC014 SKB 24H-s1017-10.0
